Gene list: OFD1
Organism: Homo sapiens
Source: Harmonizome dataset CM4AI KOLF21J CRISPRi Gene Perturbation Atlas
Set type: gene perturbation
Association: gene-gene perturbation associations by differential expression of gene A following perturbation of gene B
Measurement: gene expression by RNA-seq
oral-facial-digital syndrome 1. This gene is located on the X chromosome and encodes a centrosomal protein. A knockout mouse model has been used to study the effect of mutations in this gene. The mouse gene is also located on the X chromosome, however, unlike the human gene it is not subject to X inactivation. Mutations in this gene are associated with oral-facial-digital syndrome type I and Simpson-Golabi-Behmel syndrome type 2. Many pseudogenes have been identified; a single pseudogene is found on chromosome 5 while as many as fifteen have been found on the Y chromosome. Alternatively spliced transcripts have been described for this gene but the biological validity of these transcripts has not been determined. [provided by RefSeq, Jul 2008] (NCBI Entrez Gene Database, 8481)

Increased expression (208):
CYP2A13, RPS5, GABRA4, TRPM2, TEX12, FAM107A, PCDHGA12, C5AR2, CHODL, PAG1, RLBP1, RS1, TBX20, PON3, HAS2, LRRC26, SPMIP9, OR9H1, RAMP1, TYR, ZPLD1, DDN, RWDD3, LHX1, AMTN,
ECEL1, CNTNAP4, CEP295NL, ACVRL1, BHLHE22, SOX14, PPBP, SLC46A2, SCN2B, EPB42, PAX7, ARHGAP36, C9orf152, CACNG1, TRPV6, NRROS, MMP20, SFXN3, SLC39A12, ADH1C, LGALS2, ADH1B, DPYSL2, STK31, ADH1A,
ESRRB, MPP4, NMUR2, ARHGAP30, LIPH, STRIT1, ROPN1L, AANAT, STMN4, MYZAP, TRIM31, CYLC1, TMEM40, GC, ZNF705D, EIF2S3B, IRAG2, DEFB109B, CFAP97D2, OR52P1, ACP4, H2BC3, SLC49A3, CPHXL2, COXFA4L3,
STYXL2, MS4A3, OR10AG1, OASL, PCDHA3, SYCP1, SIX6, LILRA6, RASL10A, NAPSA, NR1H4, AKR7L, CLDN2, ERVFRD-1, FRK, TACR2, FAM186A, TMEM183A, CFAP45, PDE1B, RERG, SCRT1, CLEC3A, SLC26A4, CTXN2,
GOLGA6C, UGT2B17, BPIFB1, SCN1B, CXCR6, BSCL2, EFCAB9, TESPA1, FLRT3, GNA15, MYADML2, CCL24, FNDC9, CCDC150, ITGBL1, TMEM109, HSD17B1, PLET1, PGR, PRH2, PRR33, SVOP, EMILIN1, ITGAL, CHKB,
PPP1R14D, ANKRD52, P2RY13, PCDHGA2, CCDC27, COX6A2, FCRLA, APOC4, SLC6A13, SERINC4, POLR3E, DMRT1, ERVV-1, PCDHGB4, LAMP3, SPNS3, TGM1, SLX1A, PADI1, NANOGNB, MMP12, EVI2A, GOLGA8O, GPR179, EIF4E1B,
C2CD2L, GALNT5, C5orf46, MS4A12, CFP, ANXA2R, NPR3, CCDC70, ACAN, ALAS2, CMTM2, POU3F2, SCGB1A1, F2R, GPR150, NFATC2IP, STMND1, PLA2G4D, CEP170, HLA-B, USE1, TRAM1L1, THEM6, GPR149, ZDHHC23,
LRRIQ3, GNG8, UQCR10, RGL4, TARBP1, RPL29, GTPBP8, CD200R1, LTBP1, MPZ, BGN, SYTL2, TFAP2E, DCST2, TSLIG3C, BZW1, GDA, PAGR1, CHEK2, KNSTRN, TTC1, AGPAT3, TMEM25, MYOZ3, TIMM23B,
BTBD17, DOC2A, ATP5F1B, MISO1, RPA1, RRAGA, AEBP1, PPAT

Decreased expression (115):
- B4GALNT4 (beta-1,4-N-acetyl-galactosaminyltransferase 4)
- FOXI3 (forkhead box I3)
- TPST1 (tyrosylprotein sulfotransferase 1)
- ZNF468 (zinc finger protein 468)
- CASK (calcium/calmodulin dependent serine protein kinase)
- CD79B (CD79b molecule)
- PABPC1L2B (poly(A) binding protein cytoplasmic 1 like 2B)
- SBSPON (somatomedin B and thrombospondin type 1 domain containing)
- TLR7 (toll like receptor 7)
- IDE (insulin degrading enzyme)
- CRYGB (crystallin gamma B)
- RASSF5 (Ras association domain family member 5)
- LAMA4 (laminin subunit alpha 4)
- TOP2A (DNA topoisomerase II alpha)
- KY (kyphoscoliosis peptidase)
- NAT16 (N-acetyltransferase 16 (putative))
- ELF3 (E74 like ETS transcription factor 3)
- AMDHD1 (amidohydrolase domain containing 1)
- IL1R1 (interleukin 1 receptor type 1)
- BRINP2 (BMP/retinoic acid inducible neural specific 2)
- ZC3H11A (zinc finger CCCH-type containing 11A)
- SIX1 (SIX homeobox 1)
- BPGM (bisphosphoglycerate mutase)
- HCRTR1 (hypocretin receptor 1)
- UGT1A8 (UDP glucuronosyltransferase family 1 member A8)
- GAK (cyclin G associated kinase)
- DGAT2L6 (diacylglycerol O-acyltransferase 2 like 6)
- PPFIA2 (PPFI scaffold protein A2)
- AZGP1 (alpha-2-glycoprotein 1, zinc-binding)
- HCCS (holocytochrome c synthase)
- TMEM100 (transmembrane protein 100)
- LRP1B (LDL receptor related protein 1B)
- OFD1 (OFD1 centriole and centriolar satellite protein)
- RNPC3 (RNA binding region (RNP1, RRM) containing 3)
- SPATC1 (spermatogenesis and centriole associated 1)
- ADCY4 (adenylate cyclase 4)
- SMIM36 (small integral membrane protein 36)
- VEGFD (vascular endothelial growth factor D)
- CNGB3 (cyclic nucleotide gated channel subunit beta 3)
- CCL28 (C-C motif chemokine ligand 28)
- MRPL12 (mitochondrial ribosomal protein L12)
- TOP6BL (TOP6B like initiator of meiotic double strand breaks)
- LRRC17 (leucine rich repeat containing 17)
- DCTN1 (dynactin subunit 1)
- ACSBG2 (acyl-CoA synthetase bubblegum family member 2)
- GOLGA8M (golgin A8 family member M)
- NTN5 (netrin 5)
- PEX11G (peroxisomal biogenesis factor 11 gamma)
- SEL1L2 (SEL1L2 adaptor subunit of SYVN1 ubiquitin ligase)
- ADAP1 (ArfGAP with dual PH domains 1)
- BHMT (betaine--homocysteine S-methyltransferase)
- TMED1 (transmembrane p24 trafficking protein 1)
- LPIN3 (lipin 3)
- OR3A2 (olfactory receptor family 3 subfamily A member 2)
- ALX3 (ALX homeobox 3)
- BTNL8 (butyrophilin like 8)
- AQP4 (aquaporin 4)
- FAM222A (family with sequence similarity 222 member A)
- LAIR1 (leukocyte associated immunoglobulin like receptor 1)
- KAT14 (lysine acetyltransferase 14)
- CNTNAP1 (contactin associated protein 1)
- DNAJC28 (DnaJ heat shock protein family (Hsp40) member C28)
- CR2 (complement C3d receptor 2)
- H4C1 (H4 clustered histone 1)
- F13A1 (coagulation factor XIII A chain)
- MARCHF4 (membrane associated ring-CH-type finger 4)
- LHFPL5 (LHFPL tetraspan subfamily member 5)
- ATP5F1A (ATP synthase F1 subunit alpha)
- WIPF2 (WAS/WASL interacting protein family member 2)
- AKAP11 (A-kinase anchoring protein 11)
- SPDYE10 (speedy/RINGO cell cycle regulator family member E10)
- SLC71A1 (solute carrier family 71 member 1)
- SLC24A1 (solute carrier family 24 member 1)
- UBE2E1 (ubiquitin conjugating enzyme E2 E1)
- PRRG4 (proline rich and Gla domain 4)
- BRAP (BRCA1 associated protein)
- ICOSLG (inducible T cell costimulator ligand)
- PCNX2 (pecanex 2)
- CACNG5 (calcium voltage-gated channel auxiliary subunit gamma 5)
- HSCB (HscB mitochondrial iron-sulfur cluster cochaperone)
- JAZF1 (JAZF zinc finger 1)
- SH3BP2 (SH3 domain binding protein 2)
- RAB11FIP5 (RAB11 family interacting protein 5)
- YRDC (yrdC N6-threonylcarbamoyltransferase domain containing)
- DCAF12L1 (DDB1 and CUL4 associated factor 12 like 1)
- CEACAM19 (CEA cell adhesion molecule 19)
- PIP5K1B (phosphatidylinositol-4-phosphate 5-kinase type 1 beta)
- PTGR2 (prostaglandin reductase 2)
- CGNL1 (cingulin like 1)
- CLEC2L (C-type lectin domain family 2 member L)
- MRPL11 (mitochondrial ribosomal protein L11)
- PABPC1L (poly(A) binding protein cytoplasmic 1 like)
- ZNF454 (zinc finger protein 454)
- MUC3A (mucin 3A, cell surface associated)
- KRABD5 (KRAB domain containing 5)
- PLCE1 (phospholipase C epsilon 1)
- SYT12 (synaptotagmin 12)
- PIK3CD (phosphatidylinositol-4,5-bisphosphate 3-kinase catalytic subunit delta)
- PPP2R2D (protein phosphatase 2 regulatory subunit Bdelta)
- NAXD (NAD(P)HX dehydratase)
- AGO2 (argonaute RISC catalytic component 2)
- ENTREP2 (endosomal transmembrane epsin interactor 2)
- ANKFN1 (ankyrin repeat and fibronectin type III domain containing 1)
- LYSMD1 (LysM domain containing 1)
- SSC5D (scavenger receptor cysteine rich family member with 5 domains)
- UBAP1 (ubiquitin associated protein 1)
- EFTUD2 (elongation factor Tu GTP binding domain containing 2)
- GEMIN2 (gem nuclear organelle associated protein 2)
- MRPS16 (mitochondrial ribosomal protein S16)
- METTL2B (methyltransferase 2B, tRNA N3-cytidine)
- RAI1 (retinoic acid induced 1)
- RALGAPB (Ral GTPase activating protein non-catalytic subunit beta)
- SHF (Src homology 2 domain containing F)
- CYB5A (cytochrome b5 type A)
- IMPDH2 (inosine monophosphate dehydrogenase 2)
